# CPC009 A549 24H-BRD-K18726304-10.0

Organism: Homo sapiens
Source: Enrichr library LINCS L1000 Chem Pert
Set type: genes differentially expressed after treatment with a drug or compound
Resource: https://clue.io/

Up-regulated or higher (94):
ABCA6, KIF5C, CCDC106, CNOT1, PPP6R1, ESR1, CLDND1, SND1-IT1, AOX1, APOE, WSB1, ARHGAP22, APOBEC3A, LEPR, HSPA1L, ITIH4, GSDME, INF2, ATP6V0E1, CDC20, ABCA5, WASHC3, IFNW1, CEP76, TBX10,
CFH, DDIT4, ANK1, NOX4, CARD8, ASAP3, ELP4, CD40, NOP14-AS1, FRS2, DYRK2, EPRS1, FERMT2, HIC2, ATP6V1F, PRDM2, ACKR4, PLXNB2, GNL3L, CASC3, ITGA2B, HMGXB4, CYP1A2, PSMB10, IL16,
MAP7D1, IGKC, CA3, RPAIN, NPR1, LMO4, HUS1, COX5A, KCNK5, HLTF, POU4F2, AP2B1, NPRL3, ADCYAP1, NSUN5P1, CLASP2, NSUN5, CNPPD1, NPM1, IFT122, NOL3, NR3C1, DCAF6, TMEM63A, DCAF11,
ARHGAP19, EMC8, CHCHD7, IFT74, LCN2, IL21R, INPP5D, ADRA1A, ARHGEF10, PMS2P5, CDC40, FOXC2, STAT3, FBXO24, ABHD6, DLEC1, DTX2, ENTPD4, KERA

Down-regulated or lower (139):
AASDHPPT, ACOT13, ACOX1, ADAM5, ADCY1, ADCY2, ALAD, ALOX12, ALOX12B, AMH, ANK2, ANKHD1, ANKRD12, ANPEP, ANXA2, ANXA5, AP1S1, APAF1, APOOL, ARHGDIB, ARHGEF40, ARL1, ARMC8, ASB1, ASRGL1,
ASS1, ASTN1, ATF4, ATN1, ATP5MJ, BABAM2, BACH1, BAD, BCKDK, BCL10, BTD, BTN3A1, BZW1, C2CD2, CCDC33, CD47, CD84, CD86, CDC16, CDC45, CDH18, CDK10, CDKL5, CENPA, CES3,
CIAO3, CLBA1, CLDN9, CLTC, CNIH1, CNTLN, COA1, COASY, COL5A1, CRIPT, CYP2D6, DAXX, DBN1, DCAKD, DCPS, DEGS1, EED, EHMT1, EIF2AK1, EIF4EBP1, ELMO1, EXTL3, FERMT2, FGF18, FGFR2,
FLJ42627, FOLH1, GABRG2, GDI2, GFI1B, GK, GLP2R, GMIP, GNAS, GNB3, GPATCH3, GRID2, GTF2A1, GTPBP4, GUCY1A2, H2AC8, H2BC5, HGF, HMGCR, IFI44L, IKBKE, IL1B, IPO9, JMJD6, KIFBP,
LAGE3, LSR, MYL9, NALF2, NENF, NGRN, NPEPL1, NRIP3, OXCT1, PAFAH1B3, PIP4K2B, PLXNA1, PPP1R13B, PSME2, PTPRC, PYGL, RAI14, RBM15B, REEP4, RFX5, RPA1, RREB1, RRP8, SACK1E, SATB1,
SMC4, SNCA, SOX11, STAT5B, TFDP1, THAP11, TIMM10B, TIMM17B, XK, ZC2HC1C, ZNF783, ZNF79, ZNHIT2, ZNHIT6
